Gene list: paclitaxel-2043
Species: Homo sapiens
Database: Harmonizome dataset CMAP Signatures of Differentially Expressed Genes for Small Molecules
Set type: small molecule perturbation
Association: gene-small molecule associations by differential expression of gene following small molecule perturbation
Measurement: gene expression by microarray

Increased expression (100):
ACTC1, ADK, AQR, ARR3, AZI2, BBC3, BLZF1, CACYBP, CDC42EP4, CDHR2, CEP57, CER1, CHAC1, CIDEC, CNMD, CPOX, DERL1, DPYD, ECT2, EID1, EIF1AX, EIF5B, ELMO2, EPB41L3, ERCC5,
FBXO46, G0S2, GABPB1, GPR35, HLA-DOA, IBTK, KDM2A, LAD1, MAGOHB, MED14, MED20, MFN1, MINDY3, MTAP, MTMR2, MTRF1L, NACA4P, NCAM1, ONECUT2, OR1D2, PAPPA2, PATZ1, PCNX4, PDE6D, PDHA1,
PIDD1, PIGV, PKIG, POU5F1B, PPP1R12A, PRELID3B, PTCRA, QTRT2, RAB11B, RAD17, RALB, RAMP3, RBBP5, RBM15B, RBM25, RCAN1, RHPN1-AS1, RP2, RPL23AP32, RPL35A, RPL7, RPS9, SHTN1, SLC2A3, SLC67A1,
SLC7A4, SMCHD1, SPIDR, SRSF11, SSR1, SUCO, SWAP70, SYT13, TMA16, TMED7, TMPRSS6, TOB2, TOR1AIP1, TTF2, TVP23B, UMPS, USP34, VPS13A, XRCC4, YIPF4, YLPM1, YWHAH-AS1, ZC3H7B, ZFX, ZNF688

Decreased expression (100):
- ACADM (acyl-CoA dehydrogenase medium chain)
- ADRB2 (adrenoceptor beta 2)
- ANKRD40 (ankyrin repeat domain 40)
- ANXA6 (annexin A6)
- ASCC1 (activating signal cointegrator 1 complex subunit 1)
- ASCC3 (activating signal cointegrator 1 complex subunit 3)
- ASTE1 (asteroid structure-specific endonuclease 1)
- AUH (AU RNA binding methylglutaconyl-CoA hydratase)
- AURKAIP1 (aurora kinase A interacting protein 1)
- BCL7C (BAF chromatin remodeling complex subunit BCL7C)
- BOLA1 (bolA family member 1)
- BRIX1 (biogenesis of ribosomes BRX1)
- BSG (basigin (Ok blood group))
- CBR4 (carbonyl reductase 4)
- CCNA1 (cyclin A1)
- CCNC (cyclin C)
- CDKN1A (cyclin dependent kinase inhibitor 1A)
- CETN3 (centrin 3)
- CFL1 (cofilin 1)
- CHFR (checkpoint with forkhead and ring finger domains)
- CHRNB2 (cholinergic receptor nicotinic beta 2 subunit)
- CNP (2',3'-cyclic nucleotide 3' phosphodiesterase)
- CROCCP2 (CROCC pseudogene 2)
- CS (citrate synthase)
- DCAF6 (DDB1 and CUL4 associated factor 6)
- DCTN6 (dynactin subunit 6)
- DMTF1 (cyclin D binding myb like transcription factor 1)
- EAPP (E2F associated phosphoprotein)
- EDAR (ectodysplasin A receptor)
- FANCF (FA complementation group F)
- FCHSD2 (FCH and double SH3 domains 2)
- GATAD2A (GATA zinc finger domain containing 2A)
- GDI1 (GDP dissociation inhibitor 1)
- GPR27 (G protein-coupled receptor 27)
- HARS1 (histidyl-tRNA synthetase 1)
- HELLS (helicase, lymphoid specific)
- HLTF (helicase like transcription factor)
- HP (haptoglobin)
- HS1BP3 (HCLS1 binding protein 3)
- IGFLR1 (IGF like family receptor 1)
- INPP1 (inositol polyphosphate-1-phosphatase)
- KIFAP3 (kinesin associated protein 3)
- KIZ (kizuna centrosomal protein)
- KRT38 (keratin 38)
- MAEA (macrophage erythroblast attacher, E3 ubiquitin ligase)
- MAFB (MAF bZIP transcription factor B)
- MAGEF1 (MAGE family member F1)
- MED23 (mediator complex subunit 23)
- MPC1 (mitochondrial pyruvate carrier 1)
- MRPL33 (mitochondrial ribosomal protein L33)
- MT1HL1 (metallothionein 1H like 1)
- MTMR6 (myotubularin related protein 6)
- NARF (nuclear prelamin A recognition factor)
- NCF2 (neutrophil cytosolic factor 2)
- NISCH (nischarin)
- NKRF (NFKB repressing factor)
- NOP10 (NOP10 ribonucleoprotein)
- NR1H2 (nuclear receptor subfamily 1 group H member 2)
- NUCLEOLIN (nucleolin multifunctional protein)
- ORM1 (orosomucoid 1)
- OSTM1 (osteoclastogenesis associated transmembrane protein 1)
- OVGP1 (oviductal glycoprotein 1)
- PAFAH1B3 (platelet activating factor acetylhydrolase 1b catalytic subunit 3)
- PALS2 (protein associated with LIN7 2, MAGUK p55 family member)
- PAN2 (poly(A) specific ribonuclease subunit PAN2)
- PAXIP1 (PAX interacting protein 1)
- PCSK7 (proprotein convertase subtilisin/kexin type 7)
- PEF1 (penta-EF-hand domain containing 1)
- PIGP (phosphatidylinositol glycan anchor biosynthesis class P)
- PNRC1 (proline rich nuclear receptor coactivator 1)
- POLD3 (DNA polymerase delta 3, accessory subunit)
- PPRC1 (PPARG related coactivator 1)
- RINT1 (RAD50 interactor 1)
- RNASEL (ribonuclease L)
- RSL24D1 (ribosomal L24 domain containing 1)
- SEPHS2 (selenophosphate synthetase 2)
- SNAP29 (synaptosome associated protein 29)
- SP3 (Sp3 transcription factor)
- STXBP3 (syntaxin binding protein 3)
- TAF1A (TATA-box binding protein associated factor, RNA polymerase I subunit A)
- TAF2 (TATA-box binding protein associated factor 2)
- TASL (TLR adaptor interacting with endolysosomal SLC15A4)
- TMA7 (translation machinery associated 7 homolog)
- TMEM14A (transmembrane protein 14A)
- TMEM248 (transmembrane protein 248)
- TMEM39B (transmembrane protein 39B)
- TRIM22 (tripartite motif containing 22)
- TRIM52 (tripartite motif containing 52)
- TTC23 (tetratricopeptide repeat domain 23)
- TTC4 (tetratricopeptide repeat domain 4)
- TYW1 (tRNA-yW synthesizing protein 1 homolog)
- UNC119B (unc-119 lipid binding chaperone B)
- UNC13B (unc-13 homolog B)
- UNC93B1 (unc-93B1 regulator of TLR signaling)
- USP6 (ubiquitin specific peptidase 6)
- VPS4A (vacuolar protein sorting 4 homolog A)
- WDR3 (WD repeat domain 3)
- ZC3H12A (zinc finger CCCH-type containing 12A)
- ZNF33B (zinc finger protein 33B)
- ZNF408 (zinc finger protein 408)
